Organism: Homo sapiens
Source: CM4AI KOLF21J CRISPRi Gene Perturbation Atlas, Harmonizome

Up-regulated genes (200):
ACKR1, ACTL10, ADAM29, ADAMTS9, ADAMTSL5, ADCY10, ADRB3, ALG10B, AMY2A, ANGPTL5, ANKRD55, AP5B1, APOBEC3A, APOBEC3H, ARL13A, ASB11, ATXN7, ATXN7L3, AWAT1, BARX2, C10orf143, C10orf67, C22orf42, CABCOCO1, CACNG1,
CACNG3, CACNG6, CAMK2B, CAMTA1, CAPN9, CARD18, CARD9, CARNS1, CATIP, CCDC83, CDH26, CDK2AP2, CFAP65, CGB2, CHST14, CIMAP1B, CLRN1, CNR2, CNTF, COL15A1, CSRP3, CYP3A7, DCAF4L1, DES, DHRS9,
DIRAS2, DOK7, DSC2, ECM1, EGFLAM, EPGN, ERMN, ETV2, FAM186A, FBXO40, FCGR3A, FETUB, FILIP1L, FIMP1, FNDC9, FOLR1, GAGE10, GCNT3, GDF9, GOLGA8K, GP2, GPR55, GREM2, H2BW2, H3-7,
HIPK4, HLA-DQA1, HOGA1, HSPA1L, HSPA5, IBSP, IFITM10, IL23R, IRX1, ISOC2, ITIH6, KCND3, KCNE1, KCNJ4, KCNK3, KIF3C, LAMP5, LDHAL6B, LGALS14, LOXL4, LRRC10B, LRRC74A, LRRN4CL, LY86, LY96,
MAGEB2, MARK3, MATK, MILR1, MISP, MMP13, MRC1, MRM3, MROH5, MROH8, MRPS7, MSH5, MT1A, MYBPHL, MYH13, NALCN, NEMF, NKAPL, NKPD1, NMUR2, NT5DC4, NUTM2D, NUTM2G, OAS1, OLAH,
OPN1LW, OR10A3, OR11A1, OR14J1, OR2A12, OR7D2, PCOLCE, PDILT, PENK, PHF5A, PIWIL3, PLB1, PLEK2, PMP2, PNPLA4, PRG4, PRR18, PTCRA, RARRES1, RASAL3, REP15, RFPL2, RGPD3, RGPD4, RLBP1,
SBF2, SERPINB8, SH2B2, SHE, SLC25A19, SLC26A9, SLC39A12, SLC51B, SMIM23, SMIM47, SMIM5, SMYD1, SP140, SPINK13, STIM1, STK17A, STK4, STRIT1, SULT2A1, TACR2, TAL2, TAS2R46, TBXT, TESPA1, TEX19,
TINAG, TMC8, TMEM132C, TMEM236, TMEM244, TMEM276-ZFTRAF1, TMEM40, TMPRSS12, TNFRSF18, TNFSF15, TREH, TRIM74, TRPV2, TSN, TSPAN7, TTC24, UGT1A5, UMODL1, VMO1, VSX2, WFDC6, WTIP, ZMYM1, ZNF467, ZNF888

Silenced gene: HOXA7
